# MGS544 Human mixed sex deltoid muscle v heart GSE7307

Organism: Homo sapiens
Source: Enrichr library SysMyo Muscle Gene Sets
Set type: genes differentially expressed in disease samples or models against controls
Resource: http://sys-myo.rhcloud.com/

Down-regulated or lower (129):
GNAI2, TRAPPC1, CD74, RBPMS, LAMB1, NEBL, PXDNL, RYR2, TRIB2, PFN1, AKT1, CALR, CD81, SPTBN1, TCEAL9, EPHX1, COQ10B, SLCO3A1, PTGFRN, ARHGDIB, TLE5, NID1, NDRG4, APP, SPIN1,
RHOC, PTPA, RPL13A, S100A11, SMC3, IGFBP4, TMSB10, SPTAN1, PPP1R16A, RPL11, RP11-148B6.1, RAB5B, S100A6, RNASE1, CCND2, FYN, PRKCSH, OS9, SCN5A, HYOU1, HSP90B1, ARL2BP, COL4A2, ID1, PYGB,
LAMTOR1, MEIS2, LHFPL6, IFI27, CLIC1, TAGLN2, ADD3, RBMS1, PKIG, GATA6, GDI1, ROMO1, RASSF3, FXR2, BBLN, IGFBP7, KDELR1, TNNI3, HAND2-AS1, NAV2-AS2, ERH, SRPX, FBLIM1, CDH2, GPBP1L1,
SMTN, STING1, DNAJC7, NBL1, NAP1L1P3, NFIC, GATA6-AS1, ATP5MGP2, TNNT2, PLEKHA5, A2M, SORBS2, MYOCD, ABLIM3, MGAT5, MYO1C, RP11-382A20.3, HLA-DRA, GLT8D2, APLP2, C14orf180, AGT, CALD1, ID3, KANSL1,
PLCXD3, COL6A2, MYL7, CRIP2, MYBPC3, PEA15, SLC4A3, ADCY5, PTGDS, MINK1, CYB5R3, RBPMS2, CHCHD10, MGP, EEF1A2, CAPZB, LGALS3BP, TSPAN18, PPDPF, S100A1, CCND3, CAPNS1, EZR, FMR1, CDK18,
MGAT4B, LIMS2, JUP, RNF19B

Study: GSE7307
